Gene list: Genes Up-Regulated In Expression In Striatum Of 90 D HdhQ111 HD Mice With mGluR5 WT Background GSE50379
Species: Homo sapiens
Database: Enrichr library HDSigDB Human 2021
Study: GSE50379
Set type: gene signatures collected for Huntington's disease research
Resource: https://www.hdinhd.org/

Genes (60):
- ERMARD (ER membrane associated RNA degradation)
- DDIT4L (DNA damage inducible transcript 4 like)
- UPK1B (uroplakin 1B)
- SYCP3 (synaptonemal complex protein 3)
- RBMY1F (RNA binding motif protein Y-linked family 1 member F)
- RBMY1A1 (RNA binding motif protein Y-linked family 1 member A1)
- CDV3 (CDV3 homolog)
- TRAT1 (T cell receptor associated transmembrane adaptor 1)
- DPY19L1 (dpy-19 like C-mannosyltransferase 1)
- ADCY1 (adenylate cyclase 1)
- POFUT3 (protein O-fucosyltransferase 3)
- CFAP54 (cilia and flagella associated protein 54)
- GLO1 (glyoxalase I)
- EQTN (equatorin)
- ADORA2B (adenosine A2b receptor)
- GSTP1 (glutathione S-transferase pi 1)
- BAALC (BAALC binder of MAP3K1 and KLF4)
- NLRP4 (NLR family pyrin domain containing 4)
- SLC6A16 (solute carrier family 6 member 16)
- PSMD6 (proteasome 26S subunit, non-ATPase 6)
- NSUN7 (NOP2/Sun RNA methyltransferase family member 7)
- ALDH1A1 (aldehyde dehydrogenase 1 family member A1)
- CHMP4C (charged multivesicular body protein 4C)
- RBMY1J (RNA binding motif protein Y-linked family 1 member J)
- OBSCN (obscurin, cytoskeletal calmodulin and titin-interacting RhoGEF)
- RBMY1D (RNA binding motif protein Y-linked family 1 member D)
- KLK6 (kallikrein related peptidase 6)
- NAT8B (N-acetyltransferase 8B (putative, gene/pseudogene))
- AOAH (acyloxyacyl hydrolase)
- COL6A4P2 (collagen type VI alpha 4 pseudogene 2)
- FXYD2 (FXYD domain containing ion transport regulator 2)
- PLEK (pleckstrin)
- CD72 (CD72 molecule)
- ABI3BP (ABI family member 3 binding protein)
- COL6A4P1 (collagen type VI alpha 4 pseudogene 1)
- SSTR5 (somatostatin receptor 5)
- GLP1R (glucagon like peptide 1 receptor)
- ABHD14B (abhydrolase domain containing 14B)
- PRSS41 (serine protease 41)
- FGGY (FGGY carbohydrate kinase domain containing)
- ABHD10 (abhydrolase domain containing 10, depalmitoylase)
- MXRA8 (matrix remodeling associated 8)
- CPQ (carboxypeptidase Q)
- SLC37A4 (solute carrier family 37 member 4)
- RBMY1E (RNA binding motif protein Y-linked family 1 member E)
- RBMY1C (RNA binding motif protein Y-linked family 1 member C)
- MPZL2 (myelin protein zero like 2)
- MASP2 (MBL associated serine protease 2)
- BANK1 (B cell scaffold protein with ankyrin repeats 1)
- ABHD14A (abhydrolase domain containing 14A)
- LTN1 (listerin E3 ubiquitin protein ligase 1)
- KCNJ10 (potassium inwardly rectifying channel subfamily J member 10)
- SNRPE (small nuclear ribonucleoprotein polypeptide E)
- OR52A5 (olfactory receptor family 52 subfamily A member 5)
- DYNLT2 (dynein light chain Tctex-type 2)
- FNDC1 (fibronectin type III domain containing 1)
- NAT8 (N-acetyltransferase 8 (putative))
- MRPL20 (mitochondrial ribosomal protein L20)
- HPGD (15-hydroxyprostaglandin dehydrogenase)
- RBMY1B (RNA binding motif protein Y-linked family 1 member B)
